CPC008 MCF7 6H-ncgc00184834-01-10.0
Homo sapiens, Enrichr library LINCS L1000 Chem Pert

Set type: genes differentially expressed after treatment with a drug or compound
Resource: https://clue.io/

Up-regulated or higher (37):
- SLC3A2 (solute carrier family 3 member 2)
- BAHCC1 (BAH domain and coiled-coil containing 1)
- TCOF1 (treacle ribosome biogenesis factor 1)
- CDC42BPA (CDC42 binding protein kinase alpha)
- BORA (BORA aurora kinase A activator)
- BTD (biotinidase)
- IFNA14 (interferon alpha 14)
- SLC29A1 (solute carrier family 29 member 1 (Augustine blood group))
- ESR1 (estrogen receptor 1)
- CSF2RA (colony stimulating factor 2 receptor subunit alpha)
- DTX2 (deltex E3 ubiquitin ligase 2)
- NPAS2 (neuronal PAS domain protein 2)
- AGTR1 (angiotensin II receptor type 1)
- PLXNA1 (plexin A1)
- PTMA (prothymosin alpha)
- ANXA2P2 (annexin A2 pseudogene 2)
- PLP1 (proteolipid protein 1)
- PRPF18 (pre-mRNA processing factor 18)
- ARFGEF1 (ARF guanine nucleotide exchange factor 1)
- GCAT (glycine C-acetyltransferase)
- NPR2 (natriuretic peptide receptor 2)
- CALU (calumenin)
- ANGEL2 (angel homolog 2)
- GBE1 (1,4-alpha-glucan branching enzyme 1)
- TGM2 (transglutaminase 2)
- GUF1 (GTP binding elongation factor GUF1)
- TCF12 (transcription factor 12)
- CLOCK (clock circadian regulator)
- DDB2 (damage specific DNA binding protein 2)
- AGTR2 (angiotensin II receptor type 2)
- NOX5 (NADPH oxidase 5)
- CASP10 (caspase 10)
- KCNJ12 (potassium inwardly rectifying channel subfamily J member 12)
- AICDA (activation induced cytidine deaminase)
- AVEN (apoptosis and caspase activation inhibitor)
- NCOA3 (nuclear receptor coactivator 3)
- NOX4 (NADPH oxidase 4)

Down-regulated or lower (21):
- ZSCAN16 (zinc finger and SCAN domain containing 16)
- SMNDC1 (survival motor neuron domain containing 1)
- GFRA3 (GDNF family receptor alpha 3)
- OSGIN1 (oxidative stress induced growth inhibitor 1)
- GRB10 (growth factor receptor bound protein 10)
- ACAA1 (acetyl-CoA acyltransferase 1)
- NAXD (NAD(P)HX dehydratase)
- EML3 (EMAP like 3)
- USP14 (ubiquitin specific peptidase 14)
- HNRNPH2 (heterogeneous nuclear ribonucleoprotein H2)
- ADH5 (alcohol dehydrogenase 5 (class III), chi polypeptide)
- RXYLT1 (ribitol xylosyltransferase 1)
- KLHL21 (kelch like family member 21)
- ATP8B2 (ATPase phospholipid transporting 8B2)
- RFX5 (regulatory factor X5)
- CUL9 (cullin 9)
- NUSAP1 (nucleolar and spindle associated protein 1)
- FUT1 (fucosyltransferase 1 (H blood group))
- CYLD (CYLD lysine 63 deubiquitinase)
- NPRL3 (NPR3 like, GATOR1 complex subunit)
- CYP2W1 (cytochrome P450 family 2 subfamily W member 1)
